RNF2 KD human GSE24896 sample 2173
Homo sapiens, Enrichr library Gene Perturbations from GEO

Study: GSE24896
Set type: genes differentially expressed after knockdown, knockout, mutation or overexpression of the named gene
Resource: http://www.ncbi.nlm.nih.gov/geo/

Up-regulated or higher (176):
PPP4R3B, GBA1, PWAR1, IGFL2, TRMT112, RPS7, STX12, LRRC8A, GEMIN6, TEX15, ATXN7, HEATR5B, WDR1, CRYAB, TXNIP, AARS1, PPP3CB, EPDR1, DNAJC12, SCO2, SLC16A6, DCAF4L2, SPOCK2, CYB561A3, URM1,
NRBP1, SPPL2A, UQCC5, SESN2, ARL2, RNY3, CCDC9B, GABARAP, SLC50A1, ARL1, ESYT2, DDIT3, NRBF2, ACOT9, PYGO2, VAMP7, CHAC1, TSPAN10, NUDT22, ACTA2, AGAP7P, RD3, LY75, ANXA1, TRIQK,
GET3, MIR640, MYORG, GBE1, SNORA61, HULC, ARHGEF2, GLB1L, IAH1, SLC9A3-OT1, DNAJB1, SELENOW, GNPDA1, NSMCE2, RENBP, STON2, OR10K1, PLCXD1, CREB3L4, TYW1B, ZSWIM7, TPST1, OGA, RTCB, ZCCHC4,
TICAM2, ZNF446, LGALS1, PHLDB1, MCL1, BOD1, LZTS1, VGLL4, SH2D2A, PRKAG1, TOMM20, H2BC12, PNCK, CASQ1, HSPA1B, MTAP, GDF15, PLS3, HSPB2, SETDB2, CCDC51, FBXL19, CAMK2G, PTPMT1, SPACA9,
VWC2L, DENND10, BAK1, C12orf76, EIF3CL, RRAGC, TBK1, KRTAP7-1, VIM, CCNC, ZNF106, SLC2A3, MIR194-2, LALBA, NUP160, SNCA, HLA-DPB1, SNX3, MYH9, WBP4, ARL6IP5, TMEM250, DDX18, ENTPD1, LSM3,
PDCD6, LOC148413, BIRC7, DOK5, HEXA-AS1, LYSET, NEK6, PTRHD1, SUCLG2-DT, RTN4, JARID2, C7orf25, DNAJC13, LMNA, SBF1, ATG12, SLC27A3, SCRN2, SLC11A2, MUCL3, ISCU, COPS7A, HSD17B14, CCDC47, H4C8,
DNAJA1, BLOC1S1, THOC5, SQSTM1, MRS2, AP1M1, BCYRN1, BANF1, RBMY3AP, C2CD5, CBLN1, S100A11, CYB5D2, AHSA2P, CALU, PISD, BTF3L4, SCARNA9, TPRG1L, DGKI, DKFZP564C152, FNTA, SPAG7, DCAF10, AHSA1,
EXOSC8

Down-regulated or lower (424):
ABCA1, ABCA3, ACSL1, ADAM11, ADCY3, ADCY6, ADORA2B, ADRB2, AIF1L, AIG1, ALDH18A1, ALDOC, ALKBH3, ALPL, ANAPC16, ANTXR2, AQP7P1, ARHGAP15, ARK2N, ARL3, ASPHD1, ASPHD2, ATP1B1, ATP5MK, ATP6V0E2,
BAP1, BARX1, BATF3, BCL11A, BCL6, BMP2, BRI3, BRSK2, BTG1, C1orf115, C1orf198, C1QL4, CA11, CADM4, CAMK2N1, CAMKV, CCND1, CD83, CDC14B, CDH3, CDR2L, CEMIP2, CENPV, CERS6, CFAP418-AS1,
CFD, CGN, CHCHD7, CHST14, CHST2, CHST3, CHST6, CITED2, CKB, CKMT1A, CKMT1B, COBL, COL4A2, COMMD3, COX4I1, CPD, CPE, CPXM1, CS, CTDSP1, CTSF, CTSV, CTXN1, CXADR, CYFIP2,
DACT3, DANCR, DBIL5P, DCTN6, DEXI, DHCR24, DHDH, DLD, DNAAF3, DNAL4, DTX3, E2F5, EDC3, EEF1A2, EFHD1, EFHD2, EFNB2, EFNB3, EFTUD2, EIF2S2, ELOVL6, EML4, ENDOD1, ENO3, ERBB3,
ERRFI1, ERVMER34-1, ESRRA, ESX1, ETS2, ETV4, EVA1A, EVL, F12, FAM20B, FAM3A, FBN2, FLVCR1, FOXF2, FSCN1, FUCA1, FXYD6, GADD45B, GAL, GALNT18, GATA2, GCAT, GDF11, GDPD5, GGCT,
GHR, GLB1L2, GLG1, GLIPR2, GNG4, GNG7, GNS, GPAM, GPC3, GPD1L, GPR137B, GPR162, GTPBP6, HECTD1, HERC5, HEY1, HEY2, HIP1, HLA-B, HLA-DMB, HLA-F, HMGCL, HOOK1, HOXA11, HOXA5,
HOXB7, HOXC8, HOXD1, HPDL, HSPB7, HSPE1, HTRA1, ID3, IDH1, IDH3A, IFI6, IFNGR2, IGFBP2, IGFBP4, IGFBP6, IL10RB, IL12A, IL13RA1, IQGAP2, IRF2BPL, IRS2, IRX3, ISG20, ITGAV, ITPR3,
JAM3, JPH1, JPH3, KATNB1, KBTBD11, KIF1A, KISS1R, KTN1, LAMA5, LAMC3, LANCL1, LAPTM4B, LARP6, LDB2, LDHB, LEF1, LGI2, LHX2, LIMCH1, LIN28B, LOC100130691, LRP11, LRP3, LRP4, LRPAP1,
LYPD6B, LYSMD2, MACROH2A2, MAD2L2, MARCHF5, MARCKS, MARF1, MBD6, MCU, METTL9, MICOS13, MIMS2, MIR504, MIR635, MIR759, MKX, MLKL, MLLT11, MMD, MRPL12, MRPL52, MTMR11, MTMR4, MTURN, MYLIP,
MYO6, NAT16, NDUFB5, NHSL3, NINJ1, NKX3-2, NLGN1, NMRK2, NPC1, NRCAM, NREP, NRTN, NTF3, NUDT11, NUP210, NYNRIN, OAF, OAZ2, OGDHL, OIP5-AS1, OLIG2, PAPOLA, PAXX, PBX2, PCOLCE2,
PCSK1N, PCSK5, PDGFRL, PDIA6, PDLIM3, PDXK, PEBP1, PEG3, PELI2, PIGK, PIGS, PIM1, PIMREG, PITX1, PKNOX2, PLPBP, PMP22, PNMA2, PNPO, POGLUT1, POLR2G, POM121L2, POPDC3, PPARGC1A, PPAT,
PPIA, PPIL6, PPP1R13B, PPP1R16A, PPP3CC, PRC1, PRKCA, PROCR, PRODH, PROSER1, PRUNE2, PSD, PSMD7, PTGDS, PUDP, RAB15, RAB31, RAB40B, RAC2, RALYL, RBPMS2, RBSN, REEP1, REEP2, RFC4,
RFLNB, RGCC, RHOU, RIMS3, RIN2, RMI2, RN7SK, RNF150, RNF157, RNU4-2, RNU6-1, RNU6-15P, ROPN1, RPL22L1, RPL23A, RPL28, RPS15A, RPUSD4, RUSF1, RYK, S100A1, S1PR3, SAPCD2, SCAMP5, SCARNA11,
SCARNA13, SCRG1, SECISBP2L, SEMA3A, SEMA4D, SEMA4F, SEPTIN3, SFRP1, SGPL1, SH3BGRL2, SH3GL3, SHC4, SHISA5, SIDT2, SIX4, SLC15A4, SLC16A10, SLC16A9, SLC20A1, SLC25A18, SLC25A23, SLC30A9, SLC39A8, SLC45A3, SLC47A1,
SLC8B1, SMCO4, SMG5, SMYD2, SNORA11D, SNORA12, SNORD13, SNORD15A, SNORD3A, SNORD3C, SNORD3D, SNORD95, SNRPD3, SNX4, SOCS2, SOSTDC1, SOX4, SOX8, SPARC, SPRING1, SSR1, ST3GAL5, STK26, STMN3, SUMO3,
SYBU, TAP1, TBC1D9, TBL1X, TBX2, TENM3, TENT5A, TESC, TFDP1, TIMP2, TLCD5, TLE2, TLE5, TM7SF2, TMEM132A, TMEM198, TMEM216, TMEM54, TMEM59L, TMEM74B, TMEM8B, TMSB15A, TNFAIP1, TNFRSF21, TOP2A,
TPMT, TRIM51, TSKU, TSPAN13, TSPAN7, TTYH3, UBA52, UBQLN4, UGT3A2, UPRT, VGF, VPS9D1-AS1, VRK1, VXN, WASHC5, WDR54, YARS1, YBX3, ZBTB21, ZBTB42, ZDHHC23, ZFP42, ZFYVE21, ZHX2
